Organism: Homo sapiens
Source: Enrichr library LINCS L1000 Chem Pert
Set type: genes differentially expressed after treatment with a drug or compound
Resource: https://clue.io/

Up-regulated or higher (63):
ATP2B1, HEMK1, UBE2C, GAS2, CLDN7, SLC27A3, IGHM, CNMD, MBNL2, GPR22, METTL4, HNF4G, LAP3, APOE, ASRGL1, ARHGAP12, ZNF586, PKP3, REEP5, TCP11L1, SYNGR3, CYP2J2, CACNG4, ADAM10, HSP90B1,
SH3BP5, FGF5, TRIB3, CD40, FBXL12, EP300, DTL, KIRREL1, PRR5, CAPRIN1, FAM149B1, CACNG5, LOXL1, PTK2B, AASS, ALDOB, CCL25, NOC2L, SNHG20, LOC100170939, BSPRY, BTN3A3, NREP, DICER1, ANKRA2,
CNPY2, MELK, CDH3, ANKRD12, KCND3, CDHR1, CD81, RITA1, RPAP1, XYLB, CLN3, HSPH1, ERGIC3

Down-regulated or lower (58):
- CPSF7 (cleavage and polyadenylation specific factor 7)
- CTTN (cortactin)
- BLOC1S1 (biogenesis of lysosomal organelles complex 1 subunit 1)
- IDH1 (isocitrate dehydrogenase (NADP(+)) 1)
- DCPS (decapping enzyme, scavenger)
- FUBP1 (far upstream element binding protein 1)
- FFAR2 (free fatty acid receptor 2)
- CTNNA1 (catenin alpha 1)
- ARID5B (AT-rich interaction domain 5B)
- PREPL (prolyl endopeptidase like)
- IL1R1 (interleukin 1 receptor type 1)
- IFFO1 (intermediate filament family orphan 1)
- KLF3-AS1 (KLF3 antisense RNA 1)
- NAV2 (neuron navigator 2)
- ALDH7A1 (aldehyde dehydrogenase 7 family member A1)
- MPP3 (MAGUK p55 scaffold protein 3)
- ABHD2 (abhydrolase domain containing 2, acylglycerol lipase)
- P2RY2 (purinergic receptor P2Y2)
- CACNB1 (calcium voltage-gated channel auxiliary subunit beta 1)
- OPLAH (5-oxoprolinase, ATP-hydrolysing)
- AGPAT1 (1-acylglycerol-3-phosphate O-acyltransferase 1)
- ATP2A3 (ATPase sarcoplasmic/endoplasmic reticulum Ca2+ transporting 3)
- MYOZ1 (myozenin 1)
- KCNK15 (potassium two pore domain channel subfamily K member 15)
- ID4 (inhibitor of DNA binding 4)
- ATP5MG (ATP synthase membrane subunit g)
- CDC14A (cell division cycle 14A)
- ITGB5 (integrin subunit beta 5)
- IFT74 (intraflagellar transport 74)
- BMAL1 (basic helix-loop-helix ARNT like 1)
- CCDC91 (coiled-coil domain containing 91)
- TBC1D13 (TBC1 domain family member 13)
- LEPR (leptin receptor)
- HESX1 (HESX homeobox 1)
- MNAT1 (MNAT1 component of CDK activating kinase)
- LHCGR (luteinizing hormone/choriogonadotropin receptor)
- IER3IP1 (immediate early response 3 interacting protein 1)
- ADCY9 (adenylate cyclase 9)
- CCL5 (C-C motif chemokine ligand 5)
- CD164 (CD164 molecule)
- PSMB10 (proteasome 20S subunit beta 10)
- ALG6 (ALG6 alpha-1,3-glucosyltransferase)
- NUMA1 (nuclear mitotic apparatus protein 1)
- ITFG1 (integrin alpha FG-GAP repeat containing 1)
- BLNK (B cell linker)
- AIF1 (allograft inflammatory factor 1)
- KRT31 (keratin 31)
- CCDC40 (coiled-coil domain 40 molecular ruler complex subunit)
- NR4A3 (nuclear receptor subfamily 4 group A member 3)
- BIN3-IT1 (BIN3 intronic transcript 1)
- ALDH3B1 (aldehyde dehydrogenase 3 family member B1)
- LOC100508797
- ETF1 (eukaryotic translation termination factor 1)
- API5 (apoptosis inhibitor 5)
- CCR1 (C-C motif chemokine receptor 1)
- ANAPC5 (anaphase promoting complex subunit 5)
- DNAJC6 (DnaJ heat shock protein family (Hsp40) member C6)
- CPNE6 (copine 6)

Gene list: CPC014 MCF7 6H-BRD-A25337146-10.0
